Organism: Homo sapiens
Source: Harmonizome dataset LINCS L1000 CMAP Chemical Perturbation Consensus Signatures
Set type: small molecule perturbation
Association: gene-small molecule associations by differential expression of gene following small molecule perturbation
Measurement: gene expression by L1000 assay

Increased expression (206):
BRD7, DHX38, C14orf93, PAK4, CLK2, PEX2, SH2D2A, HMGCL, ACIN1, ZNF701, GGA3, SLCO1A2, SYT13, LIG1, CBX5, CBX1, LRRC31, IFI16, BCL9, DDB2, STXBP5L, CEP250, HCFC1, KAT6A, LRFN3,
COG4, CYBC1, PLXNB1, PLEKHA6, TESK1, CTC1, PKM, MCM3, NF1, CDC25B, COL7A1, SMG9, TNK2, GBP2, COL1A1, ARID1A, SLC67A1, SRSF4, EXOSC7, SNED1, RBM5, SMARCB1, ECH1, SIRT6, LY6E,
SLC4A2, ZNF337, EFCAB14, TIMELESS, YEATS2, TKFC, SBNO2, GOLGA2, XPC, BAZ1B, AAAS, NCKIPSD, MYRF, ADAMTSL4, RAD54L2, CD81, CLEC4E, APOL1, MED1, ENGASE, SLC35E2B, VAC14, GABRE, VPS39, PCBD1,
FDXR, TRIM21, RARG, RRM1, MMP15, CYP1A2, ADNP, AATF, SLC7A11, SEC62, TPP1, LRRC41, CCS, LGALS13, LAMA5, ITGA5, DCAF15, TRIM22, MMP19, GNB5, LRP4, PODNL1, PIK3R5, WDR6, ACTN4,
GAA, GTF3C5, GFRA4, CNTNAP1, APOBEC3C, PRDM5, CDT1, PSMD5, SZT2, KLK8, KMT2A, SMARCC1, UGT2B17, RECQL5, ZNF816, MICAL3, KCNE2, PLA2G7, FOXL2, SUPT6H, GUSB, HSPB3, INF2, LOXL1, DGKA,
TNFRSF8, ATP2B2, KCNN4, INPPL1, FASN, PAQR4, SEC14L1, TRPC4AP, AP1G2, MVP, DTX2, TRIM26, CBLC, CSK, ARHGEF11, LARP7, NCOA6, PCIF1, CCL7, CDK5RAP2, SMARCC2, DUS2, GFM1, DDX23, MAP3K9,
MXD3, GMIP, GRB14, CELSR2, AHNAK2, ZNF629, PRND, F11, NDUFV2, TSHB, BLMH, NFYC, SETD1B, RNF31, PHACTR4, EDC4, BICRA, MAP3K12, PSG1, MED12, CNTRL, RNPEPL1, INHBB, PIDD1, CYP3A5,
MMP14, SLC36A1, SMARCE1, OR2C1, PIAS3, NUDC, NASP, CYP2D7, SLC9A8, NAA11, HOXB6, VSNL1, ANGPTL8, UBTF, IGSF3, FASTK, PRSS21, SLC13A4, CA1, PTGIR, BUB1B, RNH1, PEX5L, ADAM5, PRSS12,
CCDC22, PRKDC, LPAR2, ZNF212, OR1E1, NOD2

Decreased expression (188):
VCAM1, ICAM4, EGOT, FOS, TTC27, RPP30, SETD3, MYF6, GLRX5, TXLNG, SNCA, IL1B, OAT, ATP6V0A2, TNFAIP3, RLIG1, LDAF1, ATP5MJ, EMP2, GPR32, DYNLL1, CRY1, AHSP, CHUK, IL1RAPL1,
ASMT, LILRA2, TGFA, RPL23AP7, FST, KLF1, USPL1, ACSS3, AIF1, MAP3K13, SELE, NOC3L, MTMR12, TIMM8A, GPR65, AZGP1P1, ICAM1, GFI1B, RHAG, HOXA5, CWH43, TIMP3, BMP2, CTRC, BOK,
SMURF2, PLA2G10, CC2D2B, FAM110D, YRDC, UBE2N, UTP20, SH3YL1, S100P, TEK, COX6A1, TTC13, TOP1, HBQ1, GALNT1, MBNL3, LTA4H, SHQ1, ETV3, DGCR5, PTER, MTERF1, SNX3, SSUH2, FUBP3,
OGFRL1, CLINT1, CHKA, CPAP, SLC22A11, RABEPK, LETM1, PARM1, PLBD1, USP32, GLRX2, CDR2, LST1, EFNB2, EPB42, ERCC6L, C1orf54, SYNCRIP, SLC4A1, NINJ2, ABCB1, MINPP1, UGCG, NPHS1, SMC6,
MMP8, BRIX1, TPD52L2, NECAB2, UQCRH, SRRD, GPN3, SMIM7, CORO1A, SMC5, ENOX1, FCN1, PITPNC1, GNA11, DDAH1, CCDC6, TCTN3, HAUS3, ZFX, LONRF3, MAPRE1, CHD1, UCHL3, UROS, RAB40AL,
MOSPD1, RGS2, RPS29, SBNO1, SAMD4A, UBB, LGALS2, FBLN5, URB2, GADD45B, MYL9, UGT2A3, KEL, SSX3, STXBP2, TAGLN, DIMT1, HTRA1, AASS, MATN3, ARB2A, ING1, NFE2L2, LIN7A, CSRP2,
NPC2, CPE, SLC13A1, SERPINF1, LMO2, FXYD6, LYZ, ERG, GPR135, CPLX2, RNASEH2B, STEEP1, RETN, CSTF2, CBLL1, NLGN3, BMP2K, DR1, SLC25A37, SLC35A3, INTS12, ALAS2, BCL2A1, DDIT3, PRPS1,
EAF2, KDELR2, UBR7, GDF2, PPP2R5E, LDHC, EIF2D, XPO4, SLC37A4, CD160, LIM2, GPN1, G0S2

Gene list: BRD-K44536345
